(+)-chelidonine-2779
Homo sapiens, Harmonizome dataset CMAP Signatures of Differentially Expressed Genes for Small Molecules

Set type: small molecule perturbation
Association: gene-small molecule associations by differential expression of gene following small molecule perturbation
Measurement: gene expression by microarray

Increased expression (98):
CD79B, SLCO1A2, CYRIB, DEF6, CDK18, CD160, ALDH4A1, FCMR, MAP1S, DUSP9, FSCN3, GLYAT, ARR3, SYT12, CXXC4, KREMEN2, FCRL2, SPEF1, ACRV1, SIGLEC6, NPAS3, TBC1D1, DNASE1L3, MASP2, CYP3A7,
MARK4, OSBPL10, EXPH5, ATXN8OS, SLC1A4, MAP4, MT1G, MYL4, NCR2, HPGDS, PLTP, AKAP6, WDR1, ATP7A, CD248, FKBP8, RAD54L2, PKD1L1-AS1, MID1, ADAM19, CIC, SNAI2, HEG1, RPL37A, SLURP1,
CRHR1, CYP4F12, MED25, DYNC1I1, TUBA3C, PADI3, ITGB8, TLR8, LAMB4, RSPH14, ELL, TP63, KHSRP, PPP2R2B, FBXL7, SFTPB, SMTN, LIMD1, PTPRM, SERPINB3, PART1, DLGAP4, CLCN7, PTCRA, LRRC15,
MBD2, PML, CLCA1, STAB2, MXD1, ACTN2, MEF2C, GRM1, UPK3B, FLJ11292, EXOC7, PLEKHF1, ZNF518A, ERG28, SLC13A2, HECW1, ALOXE3, MUC5AC, ZC3H7B, CCNP, TTC22, COX6A2, CIDEA

Decreased expression (99):
COA7 ZBED8 RAB23 KRI1 MXD3 CHPF PRKAG1 TUBB2A ZNF586 RBM7 H2BC21 SOWAHC NAA16 RAB33B TRAPPC11 NAP1L2 LRIG2 CHRM3 DHRS11 GUSBP3 STT3A MANEA GNA13 SLC25A40 STBD1
WDR47 UFSP2 PNRC1 ZNF778 ARHGEF26 THOP1 GTF2I SLC30A1 PMCH BMP4 STAG3L4 PRPF38B EIF5A2 HELLS SLC31A1 FZD6 OTUD3 NDUFAF7 AP4M1 CRYBG3 ARHGEF18 CHKB ALDH18A1 IPO8 XYLT2
CTSV ARB2A AKAP12 VPS54 ZW10 ENTPD7 PCF11 CASP3 ZMAT3 MIR22HG TMEM184C ZNF211 ABHD17B ZDHHC13 SEC23A CCNL2 CASD1 ZFP69B PRR3 MBTPS2 H2AC6 PPP2R3A ETAA1 CEP97 ABHD18
PGM1 KIF16B TXLNG LINC00115 VCPKMT MINDY3 GMCL1 ZNF480 ACTR8 EIF2S3 ZNF227 R3HCC1L PARP16 TGFB3 ZNF443 WASF1 ASNSD1 RIT1 RPAP1 BRIP1 BMS1 TET3 CDC37L1 TRAF6
